Organism: Homo sapiens
Source: Enrichr library LINCS L1000 Chem Pert
Set type: genes differentially expressed after treatment with a drug or compound
Resource: https://clue.io/

Up-regulated or higher (6):
HOOK1 COL10A1 AVIL TIMM9 RNPS1 ETF1

Down-regulated or lower (15):
ABCD3 ABR AREG CBFA2T2 CHAC1 ENTREP3 ITPR1 PPBP PTPN21 SMYD3 SRCAP WASHC3 XPNPEP2 YIPF1 ZNF492

Set: CPC012 A375 6H-mls-0091956.0001-10.0
